Organism: Mus musculus
Source: Enrichr library RNAseq Automatic GEO Signatures Mouse
Set type: genes differentially expressed between conditions of a GEO RNA-seq study

Up-regulated or higher (250):
AA986860, Aacs, Abcb1b, Abcg2, Ablim1, Acly, Acnat1, Acsl1, Adamtsl5, Adap1, Adgrg2, Adi1, Aff2, Afm, Agpat2, Alas1, Aldh1a1, Aldh3a2, Apoa1, Arhgap17, Arhgdig, Arhgef16, Asph, Bag2, BC025446,
Bmal1, Calr3, Camk2b, Camkk1, Cavin2, Cbs, Ccdc136, Ccdc15, Ccnd2, Cdkl2, Cgn, Cgnl1, Chka, Clcn5, Cldn4, Cldn6, Cldn7, Clic3, Col16a1, Coro2a, Cpeb2, Crb3, Crisp1, Ctps1, Cyp21a1,
Cyp2s1, Cys1, Depp1, Dhrs9, Dipk1b, Egfl7, Elmo3, Elovl6, Elovl7, Eno2, Entpd2, Epb41, Epb41l4a, Ephx1, Epn3, Eps8, Eps8l2, Erbb3, Erlin1, Esrp2, Evpl, F2rl1, Fam219a, Fasn, Fbp2,
Fbxw8, Fem1b, Fgfbp1, Fhdc1, Flnc, Flot1, Frmd4b, Gadd45a, Galnt3, Gca, Gcat, Gfer, Gjb1, Gm12033, Gng12, Got1, Gpr19, Gramd2a, Grb7, Gsta1, Gsta5, Gsto2, H2-K1, Hgfac, Hmox1,
Hnf1b, Hpx, Ifngr1, Ifrd2, Il12rb1, Il17rc, Il27ra, Ildr2, Impact, Irf6, Isg20, Josd1, Jpt2, Jun, Kcnab1, Kcnk1, Kctd13, Kif21a, Kif5c, Lgals2, Lgals4, Lgals9, Llgl2, Lonrf3, Lss,
Ly6a, Ly6c1, Mafk, Magi3, Mapkapk3, Mapre2, Mapre3, Marchf9, Mcam, Mep1a, Mia2, Mid1ip1, Misp, Misp3, Mmp11, Morc4, Nacc2, Nadk, Nadk2, Naglu, Ndrg1, Nell2, Neu2, Nherf2, Nol3,
Notch1, Nox4, Npw, Nr3c1, Nrg2, Ntn4, Osgin1, Otud1, Pacs2, Pals2, Papss2, Pard6b, Pcsk6, Pdia5, Pgam1-ps2, Phlda2, Phldb2, Plk2, Pls1, Prcp, Prkci, Prkd3, Prr32, Pvr, Pwp1,
Rab17, Raph1, Rasgef1a, Rassf3, Rassf6, Rcc1, Rdx, Retreg1, Rgs11, Rnf128, Rnf227, Rpia, Rps6kb1, S100a7a, Sack1e, Sack1h, Sash1, Sbsn, Scel, Scn9a, Scpep1, Sec14l1, Serpinb1a, Serpinb6b, Serpinb9,
Setd7, Sh2d4a, Sh3tc1, Slc25a39, Slc29a2, Slc35f2, Slc44a3, Slc4a11, Slc60a1, Slc67a1, Smagp, Smarca1, Smpd3, Snai2, Spata20, Spats2l, Spint2, Sprr1a, Sqor, Sqstm1, Srp68, Ston1, Stxbp6, Surf6, Syngap1,
Syngr3, Tbc1d31, Tbc1d8b, Tex2, Tfdp1, Tmem151a, Tmem184a, Tmem200a, Tmem238, Tmt1a, Ttc39a, Tuft1, Uap1l1, Uck2, Unc13c, Unc13d, Vsig1, Wnt7a, Wwc1, Ydjc, Zbtb18, Zbtb20, Zfand2a, Zfp365, Zfp512

Down-regulated or lower (250):
4833420G17Rik Aagab AC152063.15 Adam12 Adamts7 Adgrg1 Adgrg3 Adgrl1 Adprh Aldh1a3 Ankrd13c Anxa8 Apcdd1 Arap2 Arl5b Atp5mg Atp6v1g1 Atp9a B3galt2 Bace1 Bmal2 Bmp2 C1qtnf1 Cant1 Capza1
Capza1-ps1 Castor1 Ccdc39 Ccl7 Ccl8 Cd33 Cdh15 Cdk19 Cdk5 Ceacam1 Cemip Cgrrf1 Clcf1 Col27a1 Col4a5 Col5a3 Col6a1 Col6a2 Coq3 Csdc2 Csmd1 Cthrc1 Ctsb Cxcl3 Cyp1b1
Cyth3 Ddb2 Disp2 Dlc1 Dlg4 Dnaja4 Dnajc10 Dnal1 Donson Dtd2 Dtx3l Dusp4 Dync2i2 Efcc1 Egr3 Enpp1 Enpp2 Fam20c Fbxo33 Fibcd1 Fitm2 Fubp1 Fut8 G0s2 Gabre
Gata5 Gba1 Gcnt4 Ggct Gldc Glmp Gm14226 Gm14391 Gm15732 Gm3373 Gm8355 Gpc1 Gpr39 H1f2 H3f3b Has3 Haus2 Hey1 Hs3st5 Hspa4l Htra3 Id1 Ier5l Iffo2 Ifitm10
Ifngr2 Ift70a1 Igsf8 Il11 Insm1 Itga7 Jag1 Jam2 Katnb1 Kcnc2 Kcnk12 Kcnq5 Klf10 Krt6a Lamtor3 Ldha Loxl3 Lpar6 Lratd1 Mab21l4 Mcpt1 Mcpt2 Megf10 Mfap3l Mgat5
Mmd Mmp19 Morn4 Msx1 Mtpn Mturn Muc5b Myl12a Naip6 Nebl Necap1 Nfatc1 Nfatc4 Ngf Notum Nphp1 Nrep Nrip1 Nxph3 Ogt Olfml2a Olr1 Id3 Orai2 Pard6g
Parp8 Pcdhgb1 Pcdhgb2 Pde5a Pdgfrl Pdhx Pdk4 Per3 Pgap1 Piezo2 Pilra Pkn3 Plpp3 Plxnd1 Ppp1r3f Ppp1r9a Prkab2 Prrx2 Psma7 Ptges Pthlh Pxylp1 Qrfp Rab27a Rbfox1
Rbm3 Resp18 Rhob Rhoj Cck Rnf19b Rnf215 Rpl7a-ps12 Runx2 Satb1 Scg2 Scoc Sdc1 Sec11c Sema5a Sema6d Sema7a Serinc5 Serpinc1 Shf Sirt4 Slc17a6 Slc17a8 Slc20a1 Slc24a5
Slc39a1 Slc43a2 Slc7a2 Slc9a2 Slco4a1 Slitrk5 Smad5 Smad7 Smoc2 Sned1 Soat1 Sorcs2 Sp7 Spata1 Spred3 Srpx2 Stac Stap2 Stx6 Stxbp1 Tafa5 Tbca Tcf7 Tcp11l2 Tet2
Tgif1 Tmem101 Tmem18 Tnfaip8l3 Tnfsf11 Tnn Tpmt Trim12c Trim43c Trps1 Tspyl5 Tstd3 Ttc14 Ttc6 Txndc16 Uhmk1 Vcl Vgf Whrn Wnt5a Wnt7b Zfp263 Zfp503 Zfp972 Zmym5

Set: 482N1 Metastasis-Derived Line Arntl2 GSE72942 1
Study: GSE72942
